# CPC005 A375 24H-bmy 45778-10.0

Organism: Homo sapiens
Source: Enrichr library LINCS L1000 Chem Pert
Set type: genes differentially expressed after treatment with a drug or compound
Resource: https://clue.io/

Up-regulated or higher (61):
CAPG, FAM234B, CEP97, DAP, ANKRA2, CHEK1, APBA1, LMX1B, RNF34, MBNL2, AMT, MAGOHB, ALDOB, PMM2, PTK2B, EHD1, MTCL1, AURKA, ANK2, AMZ2, ARHGAP22, EHMT1, DDX19A, CLDN7, ST3GAL6,
CGA, GUF1, CCL5, ATP2A3, ARHGAP28, AKR1C3, PNLIPRP2, CTRB2, ACTL7A, ITGB3, AFF1, AKR1C2, STK10, HHLA1, DENND2D, ASRGL1, GAPDH, CDHR1, ABCA1, SMC1A, CNMD, FN1, NPBWR2, EMILIN1, EPN2,
INVS, LIMCH1, GRM1, ADRA1A, BTF3P11, EPS8, BBLN, ERLIN1, ABAT, EIF1AX, NR2F6

Down-regulated or lower (46):
- MAN2B1 (mannosidase alpha class 2B member 1)
- NPY (neuropeptide Y)
- AP2S1 (adaptor related protein complex 2 subunit sigma 1)
- ZNF83 (zinc finger protein 83)
- GRWD1 (glutamate rich WD repeat containing 1)
- CHD7 (chromodomain helicase DNA binding protein 7)
- EIF5A (eukaryotic translation initiation factor 5A)
- NDUFS3 (NADH:ubiquinone oxidoreductase core subunit S3)
- AIF1 (allograft inflammatory factor 1)
- DLD (dihydrolipoamide dehydrogenase)
- ALPL (alkaline phosphatase, biomineralization associated)
- ITIH3 (inter-alpha-trypsin inhibitor heavy chain 3)
- SLC37A4 (solute carrier family 37 member 4)
- ASIC2 (acid sensing ion channel subunit 2)
- CHRNA4 (cholinergic receptor nicotinic alpha 4 subunit)
- MAP2K2 (mitogen-activated protein kinase kinase 2)
- EBP (EBP cholestenol delta-isomerase)
- CCNC (cyclin C)
- PEBP1 (phosphatidylethanolamine binding protein 1)
- KNOP1 (lysine rich nucleolar protein 1)
- CDC16 (cell division cycle 16)
- ACSBG1 (acyl-CoA synthetase bubblegum family member 1)
- CHML (CHM like Rab escort protein)
- NCR3 (natural cytotoxicity triggering receptor 3)
- ZNF862 (zinc finger protein 862)
- CPSF7 (cleavage and polyadenylation specific factor 7)
- PIGB (phosphatidylinositol glycan anchor biosynthesis class B)
- KATNA1 (katanin catalytic subunit A1)
- GABBR2 (gamma-aminobutyric acid type B receptor subunit 2)
- ITIH4 (inter-alpha-trypsin inhibitor heavy chain 4)
- ARHGAP33 (Rho GTPase activating protein 33)
- CREBBP (CREB binding lysine acetyltransferase)
- CNPY2 (canopy FGF signaling regulator 2)
- PTPN21 (protein tyrosine phosphatase non-receptor type 21)
- EXTL1 (exostosin like glycosyltransferase 1)
- BCLAF1 (BCL2 associated transcription factor 1)
- OXCT1 (3-oxoacid CoA-transferase 1)
- PPIL2 (peptidylprolyl isomerase like 2)
- ACKR4 (atypical chemokine receptor 4)
- HES1 (hes family bHLH transcription factor 1)
- HBB (hemoglobin subunit beta)
- KCNK15 (potassium two pore domain channel subfamily K member 15)
- DPY19L2P2 (DPY19L2 pseudogene 2)
- ZNF821 (zinc finger protein 821)
- DYRK1B (dual specificity tyrosine phosphorylation regulated kinase 1B)
- NBR1 (NBR1 autophagy cargo receptor)
